Organism: Homo sapiens
Source: Harmonizome dataset Tahoe Therapeutics Tahoe 100M Perturbation Atlas
Set type: drug perturbation
Association: gene-drug perturbation associations by differential expression of gene following drug perturbation
Measurement: gene expression by RNA-seq

Increased expression (100):
ABL2, EXT1, SGMS2, JMJD1C, MCTP1, CORO1C, FRMD6, CAPRIN2, AKAP12, PPP1R15A, EEF1A1, RCOR1, GFPT2, AGO2, MYH9, HIVEP2, TM4SF19, ASAP2, APLP2, SPTAN1, ZSWIM6, MCL1, PTPN1, HSPA8, BRD2,
PPP3CA, UPP1, FNIP1, ETS1, BHLHE40, PITPNC1, ANK2, RAB7A, ZEB1, GLRX, SQSTM1, NFKB1, RPS2, TFPI, NAV2, CD68, HNRNPA2B1, RPL3, POTEF, DRC9, EIF4G2, VPS13B, ENTPD7, SPRED2, SLC2A3,
SHANK1, ZBTB38, RPS18, RUNX1, ABTB2, ARHGAP31, INTS6, TRIP12, SMAD3, SIPA1L1, PRELID2, RPL14, ADTRP, LRMDA, SFTPA2, DDIT3, FBXL17, ANO6, FOSB, MPP2, PLAUR, KDM6B, GOLGB1, ATP2A2, ATP13A3,
PDE4D, MDM2, SHB, DIP2C, DCBLD2, TRIB1, KDM6A, FAM107B, MYO9A, ARL15, CLIP1, IER2, ZFP36, BICD1, RBM12, FLNA, CTNNA1, JARID2, GALNT2, SLC2A13, BCAP31, DYNC1H1, CRYM, SEMA3C, RPS3A

Decreased expression (100):
- DLC1 (DLC1 Rho GTPase activating protein)
- PABPC1 (poly(A) binding protein cytoplasmic 1)
- SMURF2 (SMAD specific E3 ubiquitin protein ligase 2)
- TTR (transthyretin)
- RBPJ (recombination signal binding protein for immunoglobulin kappa J region)
- SEMA3A (semaphorin 3A)
- ZNF438 (zinc finger protein 438)
- CALD1 (caldesmon 1)
- MT2A (metallothionein 2A)
- LPP (LIM domain containing preferred translocation partner in lipoma)
- NAV3 (neuron navigator 3)
- TRIO (trio Rho guanine nucleotide exchange factor)
- HSP90B1 (heat shock protein 90 beta family member 1)
- TPM4 (tropomyosin 4)
- PTK2 (protein tyrosine kinase 2)
- HMGA1 (high mobility group AT-hook 1)
- ITGB1 (integrin subunit beta 1)
- NAP1L1 (nucleosome assembly protein 1 like 1)
- ARHGEF28 (Rho guanine nucleotide exchange factor 28)
- HMGA2 (high mobility group AT-hook 2)
- IFI16 (interferon gamma inducible protein 16)
- LAMB3 (laminin subunit beta 3)
- EEF2 (eukaryotic translation elongation factor 2)
- MTDH (metadherin)
- PCNX4 (pecanex 4)
- RPL8 (ribosomal protein L8)
- TCF12 (transcription factor 12)
- BIRC6 (baculoviral IAP repeat containing 6)
- ANTXR2 (ANTXR cell adhesion molecule 2)
- CANX (calnexin)
- RPL7A (ribosomal protein L7a)
- PDIA3 (protein disulfide isomerase family A member 3)
- FRMD4A (FERM domain containing 4A)
- RPL12 (ribosomal protein L12)
- HSP90AA1 (heat shock protein 90 alpha family class A member 1)
- GNAS (GNAS complex locus)
- TEAD1 (TEA domain transcription factor 1)
- NF1 (neurofibromin 1)
- BNC2 (basonuclin zinc finger protein 2)
- DIAPH3 (diaphanous related formin 3)
- CDK6 (cyclin dependent kinase 6)
- NABP1 (nucleic acid binding protein 1)
- PGK1 (phosphoglycerate kinase 1)
- GOLGA4 (golgin A4)
- RPL30 (ribosomal protein L30)
- SAMD12 (sterile alpha motif domain containing 12)
- HSP90AB1 (heat shock protein 90 alpha family class B member 1)
- HSPD1 (heat shock protein family D (Hsp60) member 1)
- RPL35A (ribosomal protein L35a)
- RPLP1 (ribosomal protein lateral stalk subunit P1)
- PTMA (prothymosin alpha)
- SRPK2 (SRSF protein kinase 2)
- ACSL4 (acyl-CoA synthetase long chain family member 4)
- MKLN1 (muskelin 1)
- PBX3 (PBX homeobox 3)
- RPS6 (ribosomal protein S6)
- KPNB1 (karyopherin subunit beta 1)
- STC1 (stanniocalcin 1)
- KRR1 (KRR1 small subunit processome component)
- SETD5 (SET domain containing 5)
- SRPK1 (SRSF protein kinase 1)
- ANXA2 (annexin A2)
- SUPT3H (SPT3 homolog, SAGA and STAGA complex component)
- RPLP2 (ribosomal protein lateral stalk subunit P2)
- NUP58 (nucleoporin 58)
- FTL (ferritin light chain)
- TAF1D (TATA-box binding protein associated factor, RNA polymerase I subunit D)
- ADAMTS6 (ADAM metallopeptidase with thrombospondin type 1 motif 6)
- RAD21 (RAD21 cohesin complex component)
- CD274 (CD274 molecule)
- RPS19 (ribosomal protein S19)
- RPL37A (ribosomal protein L37a)
- ZBTB20 (zinc finger and BTB domain containing 20)
- ERC1 (ELKS/RAB6-interacting/CAST family member 1)
- MTHFD1L (methylenetetrahydrofolate dehydrogenase (NADP+ dependent) 1 like)
- PKM (pyruvate kinase M1/2)
- IQCJ-SCHIP1 (IQCJ-SCHIP1 readthrough)
- EIF4G3 (eukaryotic translation initiation factor 4 gamma 3)
- TMSB10 (thymosin beta 10)
- RAB3IP (RAB3A interacting protein)
- RPS24 (ribosomal protein S24)
- DDAH1 (dimethylarginine dimethylaminohydrolase 1)
- RBM25 (RNA binding motif protein 25)
- MAP4K5 (mitogen-activated protein kinase kinase kinase kinase 5)
- RPLP0 (ribosomal protein lateral stalk subunit P0)
- RPS5 (ribosomal protein S5)
- OLA1 (Obg like ATPase 1)
- CACNA2D1 (calcium voltage-gated channel auxiliary subunit alpha2delta 1)
- ZFAND3 (zinc finger AN1-type containing 3)
- RPS20 (ribosomal protein S20)
- RPS27A (ribosomal protein S27a)
- RPS29 (ribosomal protein S29)
- MTAP (methylthioadenosine phosphorylase)
- OSBPL8 (oxysterol binding protein like 8)
- RPL5 (ribosomal protein L5)
- SLC38A2 (solute carrier family 38 member 2)
- DENND1A (DENN domain containing 1A)
- RPS25 (ribosomal protein S25)
- EIF5B (eukaryotic translation initiation factor 5B)
- ALCAM (activated leukocyte cell adhesion molecule)

Set: AZD-7648_RKO
AZD-7648 perturbation in RKO cell line (Tahoe Therapeutics)
